Organism: Homo sapiens
Source: Harmonizome dataset LINCS L1000 CMAP Signatures of Differentially Expressed Genes for Small Molecules
Set type: small molecule perturbation
Association: gene-small molecule associations by differential expression of gene following small molecule perturbation
Measurement: gene expression by L1000 assay

Increased expression (101):
1060P11.3, ACKR3, ADM, ALDOC, ARHGEF2, ARID4B, ASMTL, ATF3, BCL3, BHLHE40, BNIP3, BNIP3L, BTG1, CASP7, CBS, CCL20, CCN1, CD55, CD69, CDKN1C, CLU, COL18A1, COL6A2, COL7A1, COXFA4L2,
CTSF, CXCL1, CXCL2, CXCL3, CXCL8, DDIT4, DMBT1, DNAJB2, DUSP1, EGR1, ENO1, ENO2, FADS3, FCGBP, FOLR1, FOXO3, FTH1, GCH1, GCLM, GPI, HMOX1, HSP90AB1, HSPA5, HSPA8, IER2,
IER3, IFRD1, IL6, INPP4B, ISG20, ISLR, ITPR3, JUN, JUNB, JUND, KDM3A, LGALS3BP, LTBP3, LTBP4, ME1, MFAP2, MICAL1, MMP1, MSX1, MXI1, NDRG1, NEAT1, NEFL, NEFM, NFKBIA,
NR4A1, NSMF, NUPR1, OLFML2A, PFKFB3, PFKL, PFKP, PGGHG, PRAME, PRSS21, RHOB, SLC2A3, SLC39A14, SLC39A8, SLC75A1, SLC7A11, SNHG32, SOD2, STX1A, STXBP2, TERT, TFF3, VAMP1, VEGFA, ZFP36,
ZFP36L1

Decreased expression (59):
ADRB2, ANXA1, ARHGDIB, ARMCX1, ARMCX2, ATF1, AURKA, CBR3, CCNB1, CCND2, CCNF, CD200, CD24, CENPA, CEP15, CKS2, COG2, CRYBG1, CYCS, CYP1B1, DEFB1, DKK1, EFEMP1, EMP1, EXOSC4,
GALNT1, GPX1, GPX7, H2AC6, H2BC5, H4C3, HES1, INPP5F, KIF20A, KLHL9, KRT7, LPAR6, MOK, MREG, MRPL15, NOP16, NPY, NRP1, PPP1R3C, RRS1, S100A8, SEPHS1, SHQ1, SORBS1, SPINK1,
SPTSSA, SRGN, ST6GAL1, TEX10, TFAP2B, TM4SF1, TMX4, TRIAP1, ZFP36L2

Gene list: BRD-K93060291_TL_HRAS24 BRD-K93060291_A375_6.0_h_10.0_um
